W-9
Homo sapiens, Enrichr library LINCS L1000 Chem Pert Consensus Sigs

Set type: genes differentially expressed after treatment with a drug or compound
Resource: https://maayanlab.cloud/sigcom-lincs/#/Download

Up-regulated or higher (245):
TRPS1, PLEKHM1, TUT7, NFATC3, ISG20, SIDT2, ANKRD49, PRR5, BHLHE41, FAM110B, DENND2D, PGAP1, KIAA0040, CHI3L1, KLRK1, SCUBE2, PLAAT3, GNLY, TOX3, ZNF185, TSPAN13, RPS4Y1, SPAG5, PTN, SNX10,
HMGCS1, RRAGD, MREG, RBM47, RUFY3, REG3A, HMG20B, TRAPPC3, COA3, IL17RB, TSPAN8, C1QA, SMCO4, ATM, NOTCH2NLA, PLBD1, BIK, AMACR, SUV39H1, MAGEA12, GUSB, MED7, CEP57, WDR19, GZMA,
BIRC3, ADO, PDLIM3, ITGAV, FUCA1, MRTFB, LIMCH1, PHKA1, DCK, SDCBP, NCOA2, C2CD5, UCP2, LPIN2, DIP2C, BMI1, LYPD1, APOD, CUX2, JADE3, NBPF10, KLHDC2, ABHD11, IDI1, IRS2,
TMT1A, IMPA2, ZCCHC24, NINJ2, FGG, CCL4, ARHGEF40, S100A9, BACH2, SCGB1D2, UBE2D1, ST3GAL5, KRT15, SH3BGRL, SCGB2A2, MAGEA1, HOPX, CRYBG1, TLE1, NCOA1, KCNJ16, TRAPPC4, NPL, HIP1R, HMGB3,
TMEM100, CPE, PLAAT4, HBP1, CCL5, UGT2B28, FBXO3, SLC1A1, TMEM135, TRIM38, KLRC3, NPTX2, SERHL2, MT1HL1, STK26, PCSK5, POLI, CXCL14, MMP7, TSC22D1, ABAT, MT1X, CRELD2, CTSL, MT1E,
SESN1, NSDHL, TKTL1, FABP4, ACSL1, FAM169A, SPON2, TBC1D31, LEF1, SEPHS2, TMEM41B, POSTN, APBB2, MYBL1, UBE2G1, PAN2, SYNE1, JUP, NRCAM, TTC39A, SPINK1, AZGP1, CD52, CD320, NOTCH2,
ACSL3, PPL, EFR3A, MSMO1, TPD52, BOLA1, GIMAP4, CD9, ALOX5, NOVA1, GLUL, ADA, KLHL2, PARP12, S100A14, KCTD12, CILP, RIN2, PTGER4, NPRL2, INSIG1, TBC1D9, POU2AF1, ALDH3A1, CHMP2A,
VPS28, IFI30, RGS13, MAOA, PARP2, DAAM1, ARHGAP12, NEU1, PTGDR, KAT2B, CCNG2, PEG10, SLC27A3, S100A8, BLVRB, CXCL1, KRT18, MAGEA6, CHRDL1, ZNF395, CRY1, SPARCL1, TBC1D8, BCAM, MFHAS1,
GMPR, EMP2, MAFB, ALOX15B, CLU, POMZP3, PIKFYVE, E2F2, CXCL13, S100A10, MAGEA3, SLC16A6, ALDH1A3, FGB, GDF15, CD14, CD163, ADGRG2, NR1H3, NADK, MT1H, TYROBP, SYNRG, ABHD2, CCNF,
PACSIN2, TM4SF1, ZNF83, TRIM29, STUB1, LRIG1, PLA2G2A, MB, C1QB, ISLR, EIF2AK1, PDGFRL, CDK5RAP3, C1S, TFF3, YPEL1, BMP7, GRN, MAP3K8, KRT14

Down-regulated or lower (246):
ACTB, ADAM19, ADH5, AHCY, ANXA6, AOPEP, AP1S1, APOL1, ARHGDIA, ASNS, ATP1A1, ATP2B4, ATP5PD, AVPI1, AZU1, BSPRY, C1QBP, C2CD2, CA2, CAV1, CCNB1IP1, CD200, CD4, CD40, CDK2AP1,
CDSN, CEMIP, CHAC1, CHGB, CHRNA3, CITED2, CKB, CLASRP, CLDN1, CLTB, CNN3, CNPY3, CNTNAP1, COL21A1, COPS2, CREB3L1, CRLF1, CXCL12, DCTD, DDX21, DEFB1, DEFB4A, DKK1, DKK3, DLC1,
DLD, DLK1, DLST, DNAJA1, DST, EIF2S2, EIF2S3, EIF5A, ELANE, ELAVL1, ELAVL4, ELL2, ENG, ENPP2, EREG, ETS2, FBXL12, FCMR, FGFR2, FILIP1L, FOSB, FOSL1, FTL, FXYD5, G0S2,
G3BP1, GALNT2, GAP43, GATM, GLTP, GNAS, GOT1, GPATCH8, GPC4, GPI, GRAMD2B, GREM1, GSTA1, GULP1, GYPC, HACD1, HAL, HAPLN1, HLA-B, HLA-DQA1, HLX, HSP90AB1, HSPA6, HSPA8, HSPB6,
HSPH1, IARS2, ID1, ID3, IDO1, ILK, INHBA, INPP5F, ISL1, KCNK5, KLF2, KLF6, L1CAM, LAMP5, LAP3, LAPTM4B, LARP1, LDB2, LGALS3BP, LILRA4, LOX, MAPK13, MEIS2, METRN, MMP1,
MMP12, MOXD1, MPZL2, MS4A3, MSX1, NCDN, NEFM, NFKB1, NID1, NLGN4X, NOLC1, NPDC1, NPM1, NPM3, NQO1, NR1H2, NR4A2, NREP, NUP85, ODC1, OLFM1, OLFML3, P4HA1, P4HB, PDP1,
PEA15, PEG3, PHOX2B, PKM, PLCD1, PLEK2, PLPPR4, PLS3, PNO1, POPDC3, PPP1R15A, PRNP, PRPF4, PRPH, PRTN3, PRUNE2, PSAT1, PSMB7, PTGER3, PXMP2, RAB14, RAB25, RAB3B, RAB5C, RAD23B,
RBMX, RCAN1, RELB, RFTN1, RGS10, RGS2, RNASE2, RPS17, RSL24D1, RSRC2, SCG2, SDC2, SEC23A, SEL1L3, SERPINA3, SERPINB10, SERPINB7, SERPINE2, SERPINH1, SET, SH3YL1, SHB, SHC1, SIRPA, SLC16A1,
SLC2A1, SLC2A3, SLC38A2, SLC6A14, SLC75A1, SLC7A5, SNAI2, SOX9, SPRY4, SST, STAR, STC1, STK10, STMN2, STOM, TAGLN2, TAGLN3, TCN1, TFRC, TGFB1, TGFBI, TGFBR2, THBS1, THBS2, TLK2,
TLN1, TMED9, TMEM204, TMEM230, TUBB, TXN, UBE2N, UBE2NL, UBQLN2, VAT1, WDR1, WFDC1, WFDC2, WSB2, XPOT, YIPF5, YWHAB, YWHAH, ZDHHC6, ZNF331, ZYX
